Organism: Homo sapiens
Source: Enrichr library RNAseq Automatic GEO Signatures Human
Set type: genes differentially expressed between conditions of a GEO RNA-seq study

Up-regulated or higher (250):
AASS, ABCA2, ABRAXAS1, ACAP3, ACE, ACOX1, ACTR1B, ADARB1, ADD3, ADI1, AGRN, AKR7A2, ALDH3A2, AMH, ANAPC16, AP000769.1, APPBP2, AQP3, ARL2BP, ASF1B, ASNS, ATP13A2, ATP2B1, BAIAP2, BBLN,
BBS1, BCAN, BRCA2, BTBD2, C2orf68, CALM1, CAVIN1, CCDC17, CCNE2, CCNG1, CCNJL, CCSAP, CDCP1, CDH24, CDK9, CDR2L, CEP164, CEP68, CFAP36, CFAP410, CHKB, CHPF, CHTF18, CISH, CMTM6,
CNNM3, CPS1, CPT1B, CRTC1, CRYBG1, CSRNP2, CTNNAL1, CTNNBIP1, D2HGDH, DENND6A, DGCR6L, DGKQ, DHTKD1, DRD4, DSTN, DYNLRB1, DYNLT1, EEIG1, EGR1, EIF1B, EIF4EBP2, ELMO2, ELOVL7, ENC1, ENSA,
ERCC1, ETHE1, FAM234A, FBXL5, FKBP9, FKRP, FN1, FTH1, FTL, FZD9, GAA, GFPT1, GGPS1, GNE, GPATCH2L, GPR82, GPSM1, GSTZ1, H1-2, H2AC6, H2BC11, H2BC12, H2BC12L, H2BC20P, H4C9,
HEXD, HHEX, HIP1R, HNRNPCP4, HOOK2, HS6ST1, HSD11B1L, HSDL1, IDH2, IKBKGP1, IL10RB, IL9RP3, IMPA2, INTS7, ISY1-RAB43, KATNBL1, KIAA0930, KIAA1191, KIF3A, KLHL27, KLHL7, KLK13, LAPTM4B, LDHD, LDLRAP1,
LRCH4, LRSAM1, LTA4H, MAMDC4, MAN2B1, MC1R, MCRIP1, MIF4GD, MLLT11, MRPS6, MT-CO2, NBPF1, NCKIPSD, NDRG2, NECTIN1, NPAS1, NQO1, NUDT14, OCA2, OGDH, OR2W6P, ORAI1, PC, PHF2P2, PIGX,
PLA2G4B, PLEKHF1, PLPPR2, PLS1, PNMA1, POLR3GL, PPDPF, PPP1R12C, PRKACA, PRKAR1A, PRMT2, PTMS, PTPRVP, RABIF, RABL2B, RAP2A, REEP2, RFLNB, RHBDD2, RING1, RMC1, RNASEH2C, RNF141, RP1-76C18.1, RP11-308D16.2,
RPS27L, RPS6KA1, RRM2, SAMD5, SAMHD1, SAYSD1, SEL1L3, SERPINB1, SERPINB9, SFXN5, SLAIN1, SLC13A3, SLC25A4, SLC26A1, SLC26A2, SLC29A4, SLC44A2, SLC50A1, SLC5A3, SMIM5, SNTB2, SNX19, SOCS1, SOCS2, SOCS3,
SORL1, SPG7, SPTAN1, ST3GAL3, STAM2, STAT1, STX16, TAC3, TAFA2, TBC1D16, TBC1D20, TCAF1, TECPR2, TIMELESS, TINF2, TMEM106C, TMEM134, TMEM170A, TMEM242, TMEM273, TMEM50A, TRAFD1, TSG101, TSPAN3, TSPAN31,
TTC3, TTPAL, TUFMP1, TXNIP, TXNRD3, UBTD2, ULK4P3, USO1, USP24P1, VPS16, WDR27, WDR86, YJEFN3, ZC3H10, ZDHHC16, ZKSCAN2, ZMYM1, ZNF620, ZNF623, ZNF624, ZNF66, ZNF677, ZNF76, ZSCAN23, ZYG11B

Down-regulated or lower (250):
AC004980.7, AC108463.2, AC234582.1, ACSS1, ADAM11, ADD2, ADGRV1, ADTRP, AF165138.7, AL022067.1, AL034550.1, AMPD2, ANKRD28, ANKRD55, APOBR, ARHGAP6, ASPRV1, ASS1P12, ATG9B, ATP7B, AZIN1, BCRP3, BMS1P22, BRF2, BTN2A1,
C10orf95, C11orf21, C16orf95, CA8, CARD9, CCDC158, CCND1, CCNJ, CD84, CD93, CDC14A, CDIP1, CFAP210, CFAP68, CILK1, CMPK2, COL15A1, COL4A2, COL6A4P2, COL6A5, COLGALT2, COQ8A, CR1L, CRB2, CROCCP2,
CRYAB, CSPG4P10, CTAGE3P, CTD-2134P3.2, CTDSP1, CUX1, DBP, DCAF4L1, DEGS2, DLK1, DNAAF3, E2F2, EMILIN1, EPGN, EPS8L1, EPX, ERMARD, ETS2, FAM110B, FAM178B, FAM181B, FAM184A, FBXO25, FOSL1, FOXJ2,
FRMD4A, FUT8, FYB1, GAD1, GAL, GGT5, GIPC3, GMPR, GNAQ, GNB1L, GOLIM4, GPR160, HBD, HDAC7, HDC, HK2, HOXC9, HRK, ICAM3, IFIT2, IFITM1, IKZF1, IL18R1, IL40, INHA,
IQGAP2, IRAG2, ITGAM, KAZALD1, KCNN1, KCNN4, KEL, KIF2A, KLB, KLF9, KRT10-AS1, KRT8P12, LAMB4, LEPR, LGALS12, LGALS9, LMO2, LRFN4, LRIG3, LRRFIP1, MAGEA2B, MAGI1, MAP3K5, MCF2L2, MCTS2,
MFAP3L, MGAT3, MLKL, MLLT3, MMP15, MOCS3, MS4A3, MT-ND3, MTARC2, MTMR4, MTMR9LP, MTND1P23, MUC1, MYD88, MYEOV, NAV2, NCAM2, NFATC1, NFIC, NOL4L, NOSTRIN, NPM1P50, NR1D1, NR1D2, NRP2,
NRROS, NT5DC4, P2RX5, P2RY2, PAPPA, PDK2, PGBD4, PHF11, PLCB1, PLEKHA7, PLPPR3, POLR1D, PPM1H, PPP2R2D, PPP3R1, PPT2, PRELP, PRG2, PRKD2, PTPN22, RAB38, RAD50, RARA, RASSF1, RASSF5,
RCOR2, RNASE1, RNF125, RP11-113C12.4, RP11-822E23.6, RP11-844P9.2, RP11-864I4.1, RP11-96L14.7, RP13-726E6.2, RP5-1021I20.4, RREB1, RTL9, RUMY1, SASS6, SCGN, SERPINF1, SERPINH1, SH3PXD2A, SHC1, SIX2, SLC16A9, SLC25A12, SLC35F6, SLC39A1, SLC40A1,
SLC6A19, SLFN14, SMAGP, SMARCD3, SMPDL3B, SOX5, SP5, SPINT2, SPN, SPNS2, ST8SIA6, STAP1, STC2, STING1, SYT6, TBL1XR1, TCF12, TDRD3, TF, TMEM209, TMPRSS4, TNNI3, TRAF2, TRBC1, TRIM16,
TRIM63, TRIP6, TSPAN32, TSSK5P, TUBAL3, TXNDC15, UBASH3A, UBE2Q2P16, UBXN10, VILL, VMA21, VPS37B, WASH5P, WASHC2A, WNT3, ZBTB12, ZC3H12B, ZNF17, ZNF286B, ZNF33B, ZNF384, ZNF589, ZNF692, ZNF785, ZNF827

Gene list: Seq Aml Nb4 Fto GSE103495 1
Study: GSE103495
